Organism: Homo sapiens
Source: Harmonizome dataset Carcinogenome Chemical Perturbation Carcinogenicity Signatures
Set type: small molecule perturbation
Association: gene-small molecule perturbation associations by differential expression of gene following small molecule perturbation
Measurement: gene expression by L1000 assay

Increased expression (15):
AMDHD2, PRKCH, CNPY3, AGR2, ACLY, OPA3, RELB, ZNF586, GATA3, PROCR, ASL, PGGHG, COX6A1, FKBP14, SPINT2

Decreased expression (31):
- TIMM9 (translocase of inner mitochondrial membrane 9)
- ADH5 (alcohol dehydrogenase 5 (class III), chi polypeptide)
- TUBB6 (tubulin beta 6 class V)
- HMG20B (high mobility group 20B)
- ACTR10 (actin related protein 10)
- CCNB1 (cyclin B1)
- CNIH1 (cornichon family member 1)
- CD58 (CD58 molecule)
- BASP1 (brain abundant membrane attached signal protein 1)
- KYAT3 (kynurenine aminotransferase 3)
- PSMB8 (proteasome 20S subunit beta 8)
- KIF14 (kinesin family member 14)
- ARID4A (AT-rich interaction domain 4A)
- UFM1 (ubiquitin fold modifier 1)
- CLIC4 (CLIC family member 4)
- RTRAF (RNA transcription, translation and transport factor)
- YME1L1 (YME1 like 1 ATPase)
- TOR1A (torsin family 1 member A)
- IGF2BP2 (insulin like growth factor 2 mRNA binding protein 2)
- PSIP1 (PC4 and SRSF1 interacting protein 1)
- MAPKAPK3 (MAPK activated protein kinase 3)
- RWDD1 (RWD domain containing 1)
- PSMA3 (proteasome 20S subunit alpha 3)
- RBMX2 (RNA binding motif protein X-linked 2)
- RNF208 (ring finger protein 208)
- ACYP2 (acylphosphatase 2)
- HOXC11 (homeobox C11)
- SLCO4A1 (solute carrier organic anion transporter family member 4A1)
- TMEM260 (transmembrane protein 260)
- GNAS (GNAS complex locus)
- NIPAL2 (NIPA like domain containing 2)

Set: CRCGN016_MCF10A.TP53.M_24H:F24
2-methylaniline 11.18 um perturbation at 24 h in MCF10A.TP53.M (Carcinogenome)
